GSE164874 5 V 11 PREDNISOLONE HUMAN
Homo sapiens, Enrichr library RummaGEO DrugPerturbations 2025

Study: GSE164874
Set type: genes differentially expressed after treatment with a drug or compound
Resource: https://rummageo.com/

Up-regulated or higher (558):
A2M, ABCA9, ABCB6, ABCC5, ACD, ACKR1, ACSL1, ACSS1, ADAM33, ADAMTS15, ADAMTS2, ADAMTS9, ADAMTSL4, ADCY2, ADCYAP1, ADD2, ADGRG1, ADM, ADRA1D, AK5, AKAP1, ALDH1A2, ALDH1L1, ALK, AMPD1,
ANAPC5, ANK1, ANKRD33B, ANKS1B, ANO1, ANPEP, AP1G2, AP3B2, APBA1, APCDD1, APLP1, APLP2, APOD, APOLD1, ARHGAP20, ARHGEF4, ARRDC2, ARSD, ASB4, ATCAY, ATP1A2, ATP1B1, ATP2A1, ATP2A2, ATP6V0A1,
ATP9A, B3GAT1, BAALC, BCAS1, BDH1, BEX2, BRINP3, BRSK2, BSN, BTBD19, C1orf21, C1QTNF7, C1R, C3, C6orf89, CACNG7, CACNG8, CADM3, CAMKV, CAMTA2, CAPN2, CASQ2, CAVIN2, CBLN1, CCDC188,
CCN2, CCND1, CCNL2, CD24, CD36, CD44, CD79B, CDH23, CDH4, CDHR1, CDO1, CEBPD, CELF3, CELF5, CELSR1, CELSR2, CELSR3, CEMIP, CHD6, CHGB, CHRNA3, CHST2, CHST3, CILP, CLCN2,
CLCN6, CLDN11, CLEC12A, CLEC1A, CLN6, CLSTN1, CMKLR1, CNTN2, CNTN5, CNTNAP1, COL11A1, COL15A1, COL18A1, COL21A1, COL3A1, COL4A1, COL4A2, COL4A6, COL5A3, COL8A1, COLEC12, COPZ2, CORIN, CORO2B, CORO6,
COTL1, CPAMD8, CPLX2, CPM, CPXM1, CRABP1, CRB2, CRIM1, CTNNA2, CTNND2, CTSA, CTSL, CX3CL1, CXCL10, CXXC1, CYP2J2, CYTH3, DAAM2, DCC, DCN, DDR1, DENND2A, DHCR24, DIRAS2, DISP3,
DNAH9, DNER, DPYSL2, DRAM1, DRAXIN, DTX4, DUSP6, ECE1, EFEMP1, EFNB2, EGF, ELAVL3, EME2, EMILIN2, EML2, EMP1, EMP2, ENPP2, ENTPD2, EPAS1, EPDR1, EPHB1, EPHB6, ERAS, ETFB,
ETS2, ETV4, EVA1C, F3, FABP7, FAH, FAM107A, FAM110A, FAM131B, FAM43A, FAM43B, FAXDC2, FBLN2, FBXL16, FGFR2, FGFR3, FKBP5, FKBP9, FLNB, FMO4, FN1, FSTL1, GALNTL6, GAP43, GAS6,
GAS7, GBA2, GDF7, GFPT2, GGT5, GGT7, GGTA1, GLUL, GMIP, GNAO1, GNG4, GPAT4, GPRIN1, GREB1L, GRIA1, GSTK1, HGSNAT, HHIP, HIF3A, HOXB5, HOXB6, HOXB8, HOXB9, HRC, HS3ST1,
HS6ST1, HSD11B2, HSPA5, HSPB6, HYOU1, ICAM5, IFI6, IFIT1, IFIT2, IFITM1, IFITM3, IGDCC3, IGF2R, IGFBP5, IGFBPL1, IL1R1, INA, ING5, INHBB, IQSEC3, IRAG1, IRS2, ISM1, ITGA10, ITGA11,
ITPKB, ITPRIP, JAG1, KCNQ2, KCTD1, KIAA0319L, KIF21A, KIF3C, KIF5A, KIF5C, KIFC2, KLF4, KLF6, KLF9, KLHDC8A, KLHL29, KLHL35, L1CAM, LAMA2, LAMB1, LAMC1, LAMC3, LASP1, LCAT, LDLR,
LGALS3, LHFPL6, LIMD1, LMOD1, LPCAT1, LPIN3, LRP2, LRP8, LRRC4, MAF, MAGED4, MALL, MAN1C1, MANEAL, MAP3K5, MAP6, MAPK11, MAPT, MARCHF4, MATN3, MCAM, MCOLN1, METAP2, MFGE8, MGST1,
MICAL2, MICALL2, MMP19, MMP2, MSX1, MTMR11, MTMR4, MYBPC1, MYH1, MYH14, MYH2, MYH8, MYLK3, MYOM2, MYORG, MZF1, NAAA, NALF2, NCAN, NCKAP5, NDRG2, NDRG4, NEBL, NECAP2, NEUROD4,
NFASC, NFATC2, NFE2L1, NFKBIA, NID1, NID2, NLGN3, NLRP4, NMNAT2, NOMO1, NOVA1, NOVA2, NPHP4, NPTX2, NR1H3, NR2F1, NSG1, NSG2, NT5DC3, NTNG2, NTRK2, NTRK3, NUDT16, NUP210, NWD2,
OCA2, OLFM1, OS9, P2RX1, P2RX3, PAPLN, PAX8, PCDH10, PCDH8, PDE4DIP, PDE7B, PDE9A, PDGFRB, PDGFRL, PDIA3, PDIA5, PDXK, PDZD4, PELI2, PER1, PGGHG, PHF21B, PI4KA, PIGZ, PILRB,
PKP2, PLAT, PLAUR, PLEKHA2, PLEKHA6, PLIN2, PNMA2, PNMA3, POU3F2, POU3F3, POU3F4, POU4F1, POU4F2, PPARA, PPARGC1A, PPFIA2, PPP1R12C, PPP1R1B, PPP2R2B, PREX1, PRKCA, PRKCD, PSMA7, PTDSS2, PTGDR2,
PTGDS, PTPRA, PTPRN2, PTPRS, PTPRZ1, PXMP2, RAB36, RAB6B, RARRES1, RASD2, RASSF2, RBPMS, RFX4, RGCC, RHBDL3, RNF24, ROBO3, RORA, RPN2, RPRML, RPS6KA2, RTL1, RTN1, S1PR2, S1PR3,
SALL3, SAMHD1, SCARA5, SCARB1, SCGB1D1, SCN1A, SCPEP1, SCRT1, SCRT2, SCUBE1, SCUBE2, SELENOP, SEPTIN3, SERPINE1, SEZ6, SEZ6L2, SFXN3, SGCG, SH3D19, SH3PXD2B, SHANK3, SHC3, SHFL, SHISA3, SIK3,
SIRPA, SKOR1, SLAIN1, SLC15A2, SLC1A3, SLC22A15, SLC22A23, SLC25A23, SLC25A4, SLC38A1, SLC38A3, SLC41A1, SLC6A1, SLC6A12, SLC6A13, SLC7A14, SLIT3, SLITRK1, SLITRK2, SMAP2, SNAI2, SNAP91, SNED1, SOX1, SOX13,
SOX2, SPARCL1, SPOCK2, SPON2, SPTB, SPTBN2, SRPX, SRPX2, SRRM4, SSTR2, ST8SIA2, STAT2, STAT5A, STIM1, STING1, STK36, STMN2, STMN4, SULT1E1, SYBU, SYPL2, SYT12, SYT13, SYT7, SYVN1,
TAFA4, TCIM, TCN2, TENM2, TFAP2A, THBS1, TIMP3, TKTL1, TM9SF4, TMBIM6, TMEM132B, TMEM132C, TMEM132D, TMEM150A, TMEM200B, TMEM43, TMEM50B, TMT1A, TNFAIP3, TNFRSF1A, TNFRSF1B, TNFRSF21, TNMD, TNS2, TNXB,
TOX3, TPBG, TPCN1, TRIM56, TRIM67, TRMT9B, TRNP1, TRPC3, TSHZ1, TSPAN14, TSPAN18, TSPAN5, TTBK1, TTC7A, TTLL3, TTYH1, TWIST1, TYRO3, UNC5C, UNCX, VCAM1, VSTM4, VWCE, WDR86, WLS,
WNK4, XKR7, ZBTB16, ZFP36L2, ZFYVE21, ZIC1, ZIC2, ZIC5

Down-regulated or lower (344):
ABLIM3 ACOT11 ACVR2A ADAM19 ADGRA3 AEBP2 AFAP1 AKIRIN1 AKR1C2 ALPK2 ALPK3 AMER1 AMOT ANGPTL2 ARF6 ARID1B ARMC1 ARPIN-AP3S2 ARPP21 ASPN ATXN1 BARX2 BCCIP BCOR BHLHE40
BICC1 BMP4 BNIP3L BRD3 C10orf71 C1QTNF3 C4orf46 C4orf54 CAAP1 CAB39 CACNA1C CAPN6 CASS4 CBX1 CCDC169-SOHLH2 CCN3 CCND2 CCNG2 CCNI CCNY CD247 CDCA7L CDH11 CDK8 CDV3
CDYL CELF2 CENPH CFAP20DC CHD3 CHODL CHST11 CLMP CMTM4 CNN3 COL14A1 COL26A1 COL8A2 CSDE1 CSNK2A2 CSRP2 CSTF1 CTNNB1 CUX1 CXCL12 CYP27C1 CYYR1 DACT1 DAPK2 DNMT3A
DOC2B DOK5 DPH5 DSCAML1 DTL DYM DYRK2 E2F3 E2F8 EDNRA EGFL6 EGLN3 EHD4 EIF2S3 EIF4B EML4 ENAH ERVMER34-1 F13A1 FARP1 FGF10 FGF18 FIBIN FLRT3 FMNL3
FMR1 FNDC1 FOXP1 FREM1 FRMPD1 FST FZD4 GALNT10 GART GAS2 GATM GBP2 GDNF GFRA1 GGA2 GIT2 GREM1 GXYLT2 HDIP1 HEY1 HHAT HNRNPA1 HOMER2 HOXC11 HPSE2
HTRA1 HUNK IGF2BP1 IGFBP3 IL34 INHBA ITGA3 ITM2A JAM2 JAZF1 JPH1 KANK4 KCMF1 KCNH8 KDM5B KHDRBS1 KIAA1755 KIF24 KIF26B KLF10 KLF5 KLHDC10 KRT40 LDHA LDLRAD4
LGR4 LOC102724023 LOC102724428 LRIG3 LRRC3B LRRN1 LTA4H LTBP1 LTBP3 MAP3K7CL MAPRE1 MATN2 MCU MEF2A MEGF10 MEST METAP1 METTL24 METTL9 MFAP2 MFAP4 MLLT11 MN1 MOXD1 MPPED2
MPZ MRAS MRPL3 MTHFD2 MTURN NACA NAP1L1 NBAS NECTIN1 NECTIN3 NFATC1 NFIA NFIX NIBAN1 NNMT NPNT NREP NSD2 NTAQ1 OLA1 OSBPL10 PABPC1 PALLD PALMD PAX7
PDGFC PDLIM3 PDLIM5 PDZRN3 PER3 PEX2 PFN2 PID1 PIEZO2 PITPNM3 PITX2 PKIB PKNOX2 PKP1 PLK2 PLP1 PLPP3 PLS3 PLXNC1 PMEPA1 PNMA8A POLR1D POU2F1 PPP2CA PPP3CA
PRKAR2A PRL PRPF38B PRR11 PRSS12 PRSS35 PRSS50 PSAT1 PTPN21 PUS3 RAB15 RAB29 RAI14 RASL11B RASSF3 RASSF4 RBFOX2 RBM20 RBM24 RELL1 RFLNB RHOQ RIMS4 RMND5A RNF11
RRM1 RRP1B RSL24D1 RUNX1 RYK SCO1 SEC31A SEC61G SEPHS1 SERPINE2 SERTAD2 SERTAD4 SETD3 SFRP1 SFRP2 SFRP4 SHISA2 SHROOM3 SIAH3 SIX1 SKIL SLAIN2 SLC16A9 SLC25A37 SLC6A17
SMAD3 SMAP1 SMARCC1 SMIM30 SNRNP27 SNTB1 SPATS2L SPG21 SPNS1 SPON1 SPRED2 SPSB1 SRGAP2B SRSF3 SSC5D SSH1 ST13 STAU1 STC1 STK26 SULF1 SULF2 SUMO2 SYNC SYNJ2
SYNPO SYT6 SYTL3 TANC1 TEX2 TGIF1 THBS2 TLCD4 TMEM119 TMEM200A TMPO TMPRSS4 TNFRSF19 TNNC1 TNS3 TOMM20 TRIL TSHZ3 TSPAN12 TUBD1 TULP4 TXNDC9 UBE2B UBE2E2 UBE2E3
USPL1 UTP18 UXT VASH2 VCF1 VTI1B XPO4 XRCC4 YAF2 YWHAZ ZFAND1 ZFHX3 ZFP36L1 ZNF22 ZNF385B ZNF608 ZNF706 ZNF827 ZNG1C
